Organism: Mus musculus
Source: Enrichr library Gene Perturbations from GEO
Set type: genes differentially expressed after knockdown, knockout, mutation or overexpression of the named gene
Resource: http://www.ncbi.nlm.nih.gov/geo/

Up-regulated or higher (179):
Mbd2, Zfp935, Nlrc5, Ctla4, Idi1, Ifi211, Gan, 6820431F20Rik, F3, 2810047C21Rik1, Zfp119b, Gm7609, Sp4, Rbm45, 2610005L07Rik, B430203I24Rik, Serpina3m, Tfpi2, 9630009C16, 4930486L24Rik, 2410004I01Rik, 9130008F23Rik, Akap5, Cxcl9, Rerg,
Gm11783, Fst, Bex4, Spin4, Golm2, Esm1, Zfp277, Rbm46, Ly6i, Rai2, Cdhr1, Pcdhb3, Ccl11, Ywhaz, H2-Eb1, Lipo1, Itln1, D330040H18Rik, AI314760, Chia1, H2-Q5, Fxyd4, H2ac19, AA408213, Cfi,
Ccl8, Ccr1, Ttpa, D1Ertd564e, Iigp1, LOC100505062, 6030422H21Rik, H2-Ea, Fap, Xaf1, D15Wsu126e, Chic2, Veph1, D17Ertd165e, Pop4, Bmp2, Tbrg3, Lncpint, Gm14399, Psmd6, Lamc3, LOC100505027, H2-T7, S100a14, Gm19990,
Tmem88, AI120166, Ocel1, Trim12c, Cd200r4, Calcb, Ramp3, Steap4, Mela, Plxna2, Malt1, Rgcc, Abhd1, Sema3a, Dhdh, Dnm3os, Ccl12, Plscr2, Mdrl, D5Ertd255e, BC023105, Tex26, Il4i1b, Gbp6, Ccdc68,
Ppargc1a, Dmbt1, BC005685, Cxcl10, Ankrd37, F630007L15Rik, AU019754, Ddx60, Itgbl1, Golt1b, C130057M05Rik, 2900001G08Rik, Gcc2, D530037H12Rik, Gtpbp4, Tasl2, Calml3, Ctla2b, Gdpd3, C77405, Gm7536, Rpl17, LOC100503923, 5033430J17RIK, Adap2,
AI225934, Mxra7, Fzd4, D830026I12Rik, Egfl6, Myl6b, Tceanc, Tc2n, Cx3cr1, Armcx5, Ofd1, Uts2r, Tgtp1, Efhd1, E330020D12Rik, Fgf18, Zfp626, Ifih1, LOC100504841, Tasp1, LOC552901, AU023617, D11Ertd80e, BC018473, Ngp,
Cntrl, Tspan3, Tnc, Prmt8, Arap2, Rgs1, 9230108I15Rik, LOC100504128, Krt15, 2810433D01Rik, Sectm1a, Ildr2, Gm10785, Grp, Slc6a14, G530011O06Rik, Itgb8, E030016H06Rik, Ndnf, Gm14326, Sema3d, Isg15, Ifit2, Zfp979, Ovgp1,
Mndal, Atp7a, 2310001H17Rik, 2610507I01Rik

Down-regulated or lower (421):
2010204K13Rik, 2310034G01Rik, 2900097C17RIK, 9130221J17Rik, A630001G21Rik, AB124611, Abcb6, Abcc1, Abcc3, Abcc4, Acads, Acox2, Acsf3, Acsm1, Ada, Adcyap1r1, Adh7, Adi1, Adipoq, Adora1, Agap3, Agpat1, Agr2, Agr3, Agrp,
Ahsp, AI503301, AI506816, Akap14, Akr1b8, Akr1c19, Alas2, Aldh3a1, Aldh3b1, Alyref2, Ang3, Ankrd33b, Ankrd63, Ankrd66, Aox1, Aox3, Ap4m1, Apba3, Aplnr, Arap1, Arf5, Arhgdia, Arhgdig, Arl8a, Arpc4,
Artn, Atoh8, Atp2a3, AU015536, B3gnt3, B3gnt8, Bag2, Bbof1, BC017158, BC021614, BC048546, Blvrb, Bnipl, Bpifa1, Bpifb1, Bpnt1, Btd, Btk, C5ar1, C920006O11Rik, Ca3, Capn1, Cbr3, Ccar2, Ccdc122,
Ccdc40, Ccdc57, Cd19, Cd209a, Cd79a, Cda, Cdhr4, Cdkn2a, Ceacam10, Cebpb, Cenpb, Cenpi, Cep131, Ces1e, Ces1f, Ces1g, Ces2c, Cfap52, Cfap96, Cfd, Cfp, Chad, Cidec, Cimip5, Ckb,
Clec4d, Clec4n, Cmbl, Cnnm2, Coq8b, Coxfa4, Coxfa4l2, Creg1, Creld1, Csf2rb2, Csk, Ctse, Ctxn1, Cwc22, Cxcl5, Cyp2a5, Cyp4f39, D17H6S56E-5, D2hgdh, Deaf1, Cr2, Dhx34, Dnah7a, Dnali1, Dolpp1,
Dpp7, Dydc2, Dynlt4, Ecm1, Efcab10, Lbp, Ehmt2, Elf3, Eno2, Entpd5, Ephx1, Erln, Fabp7, Fads2, Fam216b, Fam3d, Fbxo21, Fcgrt, Fcna, Fetub, Fgg, Foxj1, Ftl1, Fzd7, G6pc3,
G6pdx, Gata5, Gatd1, Gclc, Gclm, Gdf10, Gdf15, Ghdc, Gipc1, Gm11545, Gm14226, Gm19439, Gm19935, Gm6756, Gnmt, Gp2, Gpbp1l1, Gpx2, Gss, Gsta1, Gsta2, Gsta3, Gstm1, Gstm2, Gsto1,
Gstp1, Gtf2h3, Gtpbp6, Gsr, Gxylt2, H2-T24, H3c3, Hacd4, Has1, Haus8, Hepacam, Hepacam2, Hmga1b, Hmox1, Hpn, Hras, Hspa1a, Hspa1b, Hspa2, Hspb7, Hsph1, Htr2b, Ier5, Igfbp2, Igfbp3,
Igha, Ighg, Ighg1, Ighg3, Ighm, Ighv1-72, Igk, Igk-V1, Igkv12-46, Igkv4-72, Igkv6-14, Igkv6-15, Igkv6-25, Igkv8-30, Iglc3, Iglv1, Ikbke, Ikbkg, IL1F9, Il34, Il6, Itgax, Itgb4, Jchain, Josd2,
Junos, Khdrbs3, Kif26b, Kif9, Kit, Klhl42, Klk11, Krt79, Krt85, Lad1, Ldhd, Liat1, Lig1, LOC100503611, LOC102634034, LOC433053, Lratd1, Lrguk, Lrrc18, Lrrc23, Lrrc26, Ltbp4, Ly9, Lypd2, Lypd6b,
Man2b2, Map4k2, Mapk15, Mapk8ip1, Mapre3, Marco, Lpcat4, Mcoln3, Mdh1b, Meig1, Mest, Mgst2, Misp, Mlf1, Mns1, Ms4a8a, Mt3, Myb, Mzb1, Nckap5, Ncln, Nfe2l2, Myc, Nppa, Cnp,
Nqo1, Nr1d1, Nr1h3, Nudt11, Nudt8, Numbl, Osgin1, Otub1, P2rx7, Padi2, Parvg, Pcp4l1, Pdia4, Pdk2, Pfn1, Pgam2, Pgd, Ggt1, Pglyrp1, Pierce1, Pim2, Pir, Pla2g15, Pla2g2d, Pla2g4b,
Pld3, Plin3, Plk3, Plod3, Plppr2, Rbp4, Pon1, Pparg, Ppbp, Ppp1r10, Ppp1r35, Ppp2r3d, Prdx6, Prkar2b, Prr29, Ptgr1, Ptk7, Ptms, Rab1b, Rasal3, Rassf6, Rcc2, Reep6, Reg3g, Retnla,
Rgl3, Rgs11, Rnase2a, Rnf128, Rnu7, Rps4l, Rtl6, Saa1, Sack1e, Saxo4, Scaf1, Sdf2l1, Septin9, SIGLEC5, Slc11a1, Slc13a2, Slc16a11, Slc1a4, Slc23a2, Slc25a10, Slc25a22, Slc27a3, Slc35c1, Slc36a1, Slc39a11,
Slc39a4, Slc40a1, Slc48a1, Slc5a6, Slc60a2-ps1, Slc7a11, Smim5, Sod3, Sorbs3, Sp3, Spag8, Spata6l, Spc24, Spi1, Spta1, Sptssb, Srxn1, Sstr4, Stac2, Stard3nl, Stra6l, Syt5, Sytl1, Taldo1, Tbxas1,
Tcea3, Me1, Tekt1, Tekt4, Tfec, Them6, Thnsl2, Tkt, Tle5, Tm4sf5, Tmc5, Tmem150a, Tmem182, Tmem205, Tmem231, Tmem238, Tmem35a, Tmem38a, Tmem59l, Tmt1a3, Tnfaip2, Tnfsf13os, Tppp3, Treml6, Trim29,
Triobp, Tsnaxip1, Ttc21a, Ttc9, Ttyh2, Txnrd1, Ube2o, Uchl1, Ugdh, Ugt1a10, Unc13d, Vars1, Vash2, Vegfb, Wnt4, Xpr1, Xxylt1, Zbtb12, Zdhhc1, Zdhhc24, Zfp764l1

Gene list: Nfe2l2 KO mouse GSE18344 sample 965
Study: GSE18344
